# AA-92-NW83_10uM

Organism: Homo sapiens
Source: Harmonizome dataset NIBR DRUG-seq U2OS MoA Box Gene Expression Profiles
Set type: drug perturbation
Association: gene-drug perturbation associations by differential expression of gene following drug perturbation
Measurement: gene expression by RNA-seq

Dose=10uM, Lfa 878, LFA-1/ICAM-1 Interaction Inhibitors targeting ICAM1 (Novartis, 449170)

Increased expression (3):
- BUD31 (BUD31 spliceosome associated protein)
- PPDPF (pancreatic progenitor cell differentiation and proliferation factor)
- NUDT1 (nudix hydrolase 1)

Link: https://pubchem.ncbi.nlm.nih.gov/compound/449170
